Organism: Homo sapiens
Source: Harmonizome dataset LINCS L1000 CMAP Chemical Perturbation Consensus Signatures
Set type: small molecule perturbation
Association: gene-small molecule associations by differential expression of gene following small molecule perturbation
Measurement: gene expression by L1000 assay

Increased expression (254):
CCL16, DCC, TRPV1, CLEC1A, H2BC14, TMEM39B, NPVF, ZNF385D, IRF9, CDCA3, CORO1B, IGFBP6, SOWAHC, HTRA1, MAGEC3, ABCB4, CUTA, ALDH3B2, TMUB2, RASSF1, H1-4, UBE2C, FZD2, ARHGEF5, DCAF16,
CERT1, HOXA5, PANX1, RPL13P5, CCNF, LIPC, ASB13, FAM110B, CYP7A1, GRM4, HOXA7, HDAC6, FOXN2, MID1, HCRT, DVL2, MAP4K1, PPEF1, LATS1, CDK5RAP1, ZKSCAN8, LUC7L3, PRODH, ABCC6, MTRR,
PKD2L2, SPEN, RCAN2, KBTBD2, TTPA, NMBR, SPSB3, SAR1A, KIF20A, THNSL2, TRPM3, C1R, SIRT2, CCNK, NR2C1, MRPL49, CXCL14, NUDT7, FMO5, TMEM115, MEGF9, SIX2, DSC1, GBA1LP, CIT,
PIP, SPHK1, KBTBD4, TXLNA, MBNL2, AURKB, ZMYM2, CEP112, RIMS2, YTHDF1, MGAT5, GRPR, RHOBTB3, TENT4A, LOC730101, EPB41L5, PRR14L, ETNK2, SLC22A11, ACSS3, SNTA1, ASPSCR1, SERINC3, CCNB1, B3GALT4,
METTL17, RBM4B, CTNS, IST1, CEP55, ZBTB20, TSC1, ACSM1, HLA-DQB2, TULP3, DDX6, RAB26, CA5A, IRX5, GALNT6, MCAM, ING4, FAM13B, SUPV3L1, TAF5, GLB1L, CFAP68, DCHS1, ASPA, MICU1,
ABHD14A, LZTS1, EMP2, AZGP1, TROAP, HAPLN2, OTC, ZSWIM1, NLGN1, TRPC5, HNRNPA1, PARP2, FOXM1, CENPA, SPAG6, AIP, KCNJ10, ROR2, GTF2E2, SELE, SLC2A2, TRPC3, CTCF, SGK1, CALHM2,
CD63, HERC6, IFIT1, H3-4, ASB8, PSMC5, CGA, MARCHF1, NR2C2, SCAND1, SERPINF1, NIBAN1, ANO10, FBXO2, PRKAB2, CCDC93, F10, H2AC18, RSAD1, SCN10A, CNR1, TYMP, OCEL1, ABI3BP, RBM39,
MED17, UBAC1, FAF2, GPER1, SPON2, ACSM5, LAX1, HJURP, CCHCR1, GABRG3, ANKRD36, MPP3, STXBP1, LGALS2, COL16A1, KIT, GLYAT, ERAL1, MBD1, CDCA4, PEX5, RNF187, CYP3A4, NCAPH, LIPG,
ECI1, NAGPA, KIF11, GRIK1, IL37, KRTAP2-4, TRIM8, KLF13, DNASE1L2, ANG, FGF14, CUL3, PMPCA, GNG13, FOXF1, ZNF221, NUBP1, SAP30L, TSR2, GTSE1, SQSTM1, TNK1, PLEKHA5, HYAL1, CYP27A1,
SCN8A, PECR, SLC6A1, GRIN2A, FBXL15, CPS1, ABCA12, SLF2, HLA-DRB6, FANCG, GSTCD, ABCB11, APBA1, SULT1E1, ENDOD1, FZD4, GPR31, FBLN2, PTPRK, METTL4, SDHA, DYNC1LI2, NDE1, SEC14L3, OPRPN,
TAS2R10, H1-5, CDC14B, RALY

Decreased expression (201):
PHKB, ID4, NT5C2, SERBP1, PDIA5, SMC4, TSPYL5, CSNK2A1, INPP1, AREG, ACTR2, SLC30A9, MDH2, OSGIN2, TNS1, RPL39L, HSD17B12, SEC23B, MCFD2, RIPK2, RPP38, RER1, DECR1, ZNF493, SIRAL2,
KCNJ4, DENND4C, HADHA, MYO5C, UPK3B, SCARB1, ZNF556, KCNA4, NUMB, MFSD1, DBT, ETFA, PANK2, IQGAP1, MOK, HDDC2, COG5, HPS5, PRND, SLC35E3, LRRN2, ITPA, PDE9A, NOP56, MAVS,
SRCAP, MFGE8, OSBPL9, SLC23A2, ADAMTS13, CRISP3, PMS2P3, DCTD, KDELR2, EIF3M, MAP1LC3C, MYO5A, HOOK1, AMFR, EIF3J, SSBP1, PPP1R1A, SCFD1, RPSA, L2HGDH, NADK, OR7E14P, PSMG1, RFX3, TNXB,
ELOVL1, IRF5, MLF1, HIBCH, ITGA2B, INE1, RPL21, MAGEC2, NMB, PLAGL1, TFRC, MBD5, NDUFAF1, RAPSN, PGD, AQP2, PLIN1, IREB2, RABL6, NELFCD, MEPE, BTBD1, TAOK3, VPS54, UBE2G2,
BNIP3, DAAM2, GDAP1L1, ARPC5, PAWR, ADAM9, NUDT11, POLR2F, CRYGD, ECHDC1, FH, THOC2, MRPS10, PRMT3, TCF4, PCDHB3, CAND1, MIEF1, PPP1R17, ZNF133, PRSS3, UXS1, E2F5, SPAG1, SLC37A1,
LYRM1, VAMP7, RPS23, VTI1B, TMCO1, NCBP2, LRRC40, ATRN, TRMT9B, DDOST, ELAVL1, PRDX6, OPRK1, LIMK2, ALDH5A1, ERO1A, IDH2, RFPL3, RPL27A, SCRIB, LPCAT3, CHSY1, ATP5PF, GRB14, VAV3,
OPN3, UCHL5, UBE2E1, EREG, AZIN1, PEG3, PRKAR2B, CAMKMT, MICAL2, DDX46, RPS18, RNF141, CSGALNACT1, PRPF18, SNRPA1, TBL2, RPS26, HDGFL3, EFCAB14, HEG1, SLC9D1, IL10RB, GDPD3, TMEM230, MKRN3,
TSFM, MPO, VPS13D, ITGB1BP1, PFKP, RPS3A, PMAIP1, COCH, SUCLG2, MLH1, OSBPL11, RBM17, SLC18A3, ME2, NPR1, RRAGA, WWC2, MARCO, AMIGO2, KRCC1, ZNF350, ICMT, YME1L1, RBM47, NOTCH2,
SEC23A

Set: BRD-K26954192
